Organism: Homo sapiens
Source: Enrichr library RNAseq Automatic GEO Signatures Human
Set type: genes differentially expressed between conditions of a GEO RNA-seq study

Up-regulated or higher (250):
AC007325.2, AC008132.13, AC008132.14, AC241585.1, ADAM11, ADAMTS19, ADAT2, ADGRB2, ADRB2, AHNAK2, ALCAM, ALDH1B1, ANGEL1, ANP32B, AP1AR, APCDD1, ARMH4, ASPM, ATP11A, ATP8A1, BAIAP2L1, BAZ2A, BCRP2, C10orf71, C12orf75,
C21orf58, CACNA1G, CBFA2T3, CCNA2, CCNB2, CDC20, CDCA2, CDH3, CDK1, CDS1, CELSR1, CENPE, CENPF, CFC1, CHCHD2, CITED2, CLIC5, COL18A1, COL23A1, COMTD1, CORIN, CPNE5, CREB3L4, CRIP1, CTNNBIP1,
CTSC, DDX11, DEPDC1, DGCR6, DIAPH2, DLG2, DLGAP5, DNAJB9, DSE, E2F8, ECHDC3, ECT2, EDNRB, EEF1B2, EFHD2, EGFEM1P, EMP2, ENTREP1, ERBB2, EXOSC5, F11R, FAM13C, FANCD2, FBXO40, FGF13,
FHL2, FHOD3, FOXRED2, GFPT2, GGT2P, GGT3P, GGT5, GGTLC3, GJA5, GNL3, GPAT2, GPC1, GRAMD1B, GRK5, H2AC25, HERC2P2, HERC2P3, HEY2, HMMR, HOXB2, HOXB3, IL17RD, IPO5, IRX2, IRX2-DT,
IRX4, JCAD, KAT2A, KCNJ11, KCTD12, KIAA0513, KIF14, KIF20A, KIF2C, L3MBTL4, LAMA2, LAMA4, LDLRAD4, LGALS3, LMO4, LPAR3, LRIG1, LRRC10, LRRC3, LRRC75A, LRRK2, LRRN2, LZTFL1, MAD2L1, MAP3K7CL,
MAPK4, MAPRE3, MCCC2, MGST1, MKI67, MPST, MRAP2, MRE11, MRGPRF, MRPL36, MSH5, MTAP, MTHFD1, MTUS1, MTUS2, MYCN, MYH2, NAV1, NOB1, OTOG, PABPC1, PAICS, PAPPA2, PARM1, PARP1,
PDE3B, PEG10, PGM5, PI4KAP1, PI4KAP2, PIF1, PKIB, PLA2G4B, PLCXD3, PLEKHA4, PLEKHG1, POLR1E, POM121L9P, POSTN, PPAT, PRC1, PRDM16, PRMT3, PRODH, PRR11, PTPN18, PTPRK, PTPRU, PTTG1, RACGAP1,
RCCD1, RNF157, RP11-33B1.1, RPL10A, RPL12, RPL29, RPL32, RPS17, RPS2, RPS23, RPS4X, RSL1D1, SASH1, SCN5A, SEMA6D, SH3PXD2A, SLC16A14, SLC22A31, SLC27A6, SLC37A4, SLC43A1, SLC6A6, SMCO4, SNX32, SORCS3,
SORD, SOX8, SPATA13, STARD13, STK26, STUM, STXBP6, SYTL4, TACC2, TAF4B, TANC1, TBC1D4, TCEA3, THOC1, THSD4, TLCD4, TMEM120B, TMEM121, TMEM163, TMEM176B, TNFAIP3, TNK2, TPCN2, TRPC3, TSPAN15,
TSPEAR, UBAP2, UBE2C, UBE2E2, UBE2L6, USP18, VCAM1, VCAN, WDR75, WHAMMP3, WNT2, WNT5B, WWTR1, ZNF132, ZNF177, ZNF33A, ZNF441, ZNF502, ZNF559, ZNF559-ZNF177, ZNF69, ZNF717, ZNF74, ZSCAN1, ZSCAN18

Down-regulated or lower (250):
ACE2, ACHE, ACKR1, ACVR1, ADAMTS15, AFF2, APCDD1L, ARHGEF28, ARID5B, ASAH1, ASB2, ASTN1, ATP2B1, AUTS2, BASP1, BCAR3, BRINP1, BSCL2, C1DP1, C1orf21, CA5B, CA5BP1, CADM3, CAMK2D, CAPN6,
CASZ1, CBLB, CCDC169-SOHLH2, CCDC50, CCDC85A, CCDC88C, CCKBR, CD63, CDH13, CDH4, CDK15, CDK8, CES5AP1, CHRM2, CHSY1, CLCN4, CLSTN2, CNNM1, CNTFR, COBL, COL11A2, COPB2, CPVL, CRABP2, DAPK3,
DCX, DDX5, DENND4C, DENND5B, DLG3, DLGAP1, DNAJB5, DOK6, DPY19L2P2, DPY19L2P4, DRC4, DUSP16, ECE1, EFNA1, EPAS1, ESRRG, EVL, EXTL1, FAR2P4, FBLN2, FER1L6, FEZ1, FGF10, FGF5, FGF7,
FILIP1L, FMOD, FOSL2, FOXC1, FRY, FST, FYN, FZD7, GABARAPL1, GAD1, GADD45A, GALNT8, GATA6, GEM, GJA4, GLCCI1, GNPTAB, GPATCH11, GPC3, GPR37, GPRC5C, GRIA1, GRIA3, HAS2, HDAC9,
HOMER1, HOMER2, HTRA1, IGSF11, INSRR, ISL1, ITGA7, ITGA9, KANK1, KCNQ2, KIAA0319, KIFC3, KLF3, KLF7, KLHL42, KSR1, LAMA1, LIMCH1, LMO2, LPGAT1, LRRC8C, LRRTM3, LSAMP, LYNX1, MAMLD1,
MAN2A1, MBTPS2, MECOM, MEF2C, MFGE8, MPPED2, MTMR3, MXRA5, MYADM, MYBPHL, MYH11, MYH15, MYOF, NAAA, NCAM1, NECTIN2, NEK2P4, NELL2, NF1P8, NHSL2, NIPAL4, NKD1, NKX3-1, NOMO1, NOVA1,
NR4A3, NRG1, NTRK1, OBI1, OPCML, OTX2, OXCT1, PABPC4, PAG1, PALS2, PAM, PAPPA, PAX6, PCARE, PCDH9, PDE3A, PDGFRA, PDZRN4, PFKFB2, PIP4K2A, PKIA, PLEKHA6, PLPP3, POU4F1, PPM1H,
PRDM1, PRKD1, PRKG2, PROCR, PRUNE2, PTK2B, QRFPR, RARB, RASL10B, RASSF5, RBP1, RGS3, RGS6, RIC8B, RIMS4, RNF103, RTL8A, RTL8C, S1PR3, SAMD11, SBK1, SELENOK, SELENOS, SEMA3D, SEMA6A,
SERPINI1, SHD, SLC25A4, SLC26A5, SLC47A1, SLC6A19, SLC7A3, SORT1, SOX9, SPRY4, SPTB, SRGAP3, STAB2, SUSD6, SYNM, SYNPO, TDP2, TENM2, TESC, TFPI2, TGFB3, THBS4, TLE1, TLE4, TMBIM6,
TMEM215, TMEM47, TMEM87A, TMX4, TNFRSF12A, TNNI3, TP53BP2, TP53INP2, TRABD2B, TSPAN13, TTC29, UBBP4, UNC80, VWC2, WIPF3, WLS, XPR1, XYLT1, ZC2HC1A, ZDHHC2, ZFHX4, ZMAT4, ZNF536, ZNF761, ZNF813

Set: Nkx2-5 Null Het Cardiomyogenesis GSE89443 1
Study: GSE89443
